Organism: Homo sapiens
Source: Enrichr library LINCS L1000 Chem Pert
Set type: genes differentially expressed after treatment with a drug or compound
Resource: https://clue.io/

Up-regulated or higher (58):
- AASS (aminoadipate-semialdehyde synthase)
- ABHD2 (abhydrolase domain containing 2, acylglycerol lipase)
- ACAD8 (acyl-CoA dehydrogenase family member 8)
- ACSF2 (acyl-CoA synthetase family member 2)
- ADAMTS7 (ADAM metallopeptidase with thrombospondin type 1 motif 7)
- AGL (amylo-alpha-1,6-glucosidase and 4-alpha-glucanotransferase)
- AKT1 (AKT serine/threonine kinase 1)
- AKT3 (AKT serine/threonine kinase 3)
- ALDOC (aldolase, fructose-bisphosphate C)
- ANKRD2 (ankyrin repeat domain 2)
- ANKRD27 (ankyrin repeat domain 27)
- ANO2 (anoctamin 2)
- BHMT (betaine--homocysteine S-methyltransferase)
- C11orf71 (chromosome 11 open reading frame 71)
- C2CD2L (C2CD2 like)
- C2orf68 (chromosome 2 open reading frame 68)
- CACNA1I (calcium voltage-gated channel subunit alpha1 I)
- CALU (calumenin)
- CAPN1 (calpain 1)
- CAV2 (caveolin 2)
- CCDC144A (coiled-coil domain containing 144A)
- CCDC59 (coiled-coil domain containing 59)
- CD3G (CD3 gamma subunit of T-cell receptor complex)
- CDC16 (cell division cycle 16)
- CDKN2D (cyclin dependent kinase inhibitor 2D)
- CINP (cyclin dependent kinase 2 interacting protein)
- CLEC16A (C-type lectin domain containing 16A)
- CLN3 (CLN3 lysosomal/endosomal transmembrane protein, battenin)
- DNAJC22 (DnaJ heat shock protein family (Hsp40) member C22)
- DPY19L2P2 (DPY19L2 pseudogene 2)
- DYNLL1 (dynein light chain LC8-type 1)
- EEF1D (eukaryotic translation elongation factor 1 delta)
- EIF2B4 (eukaryotic translation initiation factor 2B subunit delta)
- GAPDH (glyceraldehyde-3-phosphate dehydrogenase)
- GFI1B (growth factor independent 1B transcriptional repressor)
- HNRNPH2 (heterogeneous nuclear ribonucleoprotein H2)
- HROB (homologous recombination factor with OB-fold)
- HSD17B11 (hydroxysteroid 17-beta dehydrogenase 11)
- IDUA (alpha-L-iduronidase)
- IL17RC (interleukin 17 receptor C)
- KANSL1L (KAT8 regulatory NSL complex subunit 1 like)
- KAZALD1 (Kazal type serine peptidase inhibitor domain 1)
- KDM4C (lysine demethylase 4C)
- MVB12B (multivesicular body subunit 12B)
- NALF2 (NALCN channel auxiliary factor 2)
- NTRK2 (neurotrophic receptor tyrosine kinase 2)
- OXCT1 (3-oxoacid CoA-transferase 1)
- PCM1 (pericentriolar material 1)
- POLD4 (DNA polymerase delta 4, accessory subunit)
- PPP2R5B (protein phosphatase 2 regulatory subunit B'beta)
- PRCP (prolylcarboxypeptidase)
- RAD50 (RAD50 double strand break repair protein)
- RNF34 (ring finger protein 34)
- RPN1 (ribophorin I)
- STAT1 (signal transducer and activator of transcription 1)
- TFDP1 (transcription factor Dp-1)
- XK (X-linked Kx blood group antigen, Kell and VPS13A binding protein)
- ZNF365 (zinc finger protein 365)

Down-regulated or lower (29):
ACOT9, ADCK2, ADCY9, AKR1C1, ARHGAP35, ARL4A, ATP6V0A2, CCL18, CCNH, CLSTN1, CRY2, DHRS9, ELAVL2, ENC1, G3BP1, GOSR2, GRM4, HTR3A, NIPSNAP1, REX1BD, RFX1, SLC38A6, SMNDC1, SPTAN1, STXBP1,
SYNE2, TAF1D, UBE2J1, URI1

Gene set: CPC002 VCAP 24H-jlk 6-10.0
